# LJP007 A375 24H-PD-0325901-0.12

Organism: Homo sapiens
Source: Enrichr library LINCS L1000 Chem Pert
Set type: genes differentially expressed after treatment with a drug or compound
Resource: https://clue.io/

Up-regulated or higher (181):
ID4, PBX1, KRT19, PYGL, NUPR1, FEZ1, LMBRD1, GUSBP3, TOX, CREB1, TMOD1, MAF, TAX1BP3, YPEL5, HSPA2, HP, TST, GSTA4, JAG1, GABARAP, CLIP3, EFEMP2, TRIM22, MEF2C, ALDH3A2,
OSR2, CDKN1C, RPS5, RARRES2, IRF9, ADGRE5, ORAI3, ENPP4, LIMK2, CHIC2, GSN, PLP1, ATP2B4, CLCA4, SCRG1, ALDH6A1, DHRS1, TSPAN31, HCAR3, ITGB2, C1RL, CYFIP2, SYT11, CCNG2, CRYAB,
REEP1, NHERF1, SOX2, SLC6A8, SULT1A1, SELENOP, NOTCH1, RGS1, SERPINB3, ITGB4, OLFM4, FLRT2, IDH1, PPP2R5E, CKB, C1R, EYA2, PTN, MATN2, SEMA3B, MEIS1, LCN2, LTBP1, IFITM1, PJA2,
TM7SF2, DDR2, DES, SSPN, GPM6B, FOXO4, NDRG2, POLD4, GJA1, MDM2, NCAM1, DMAC2L, PGGHG, NRCAM, F13A1, RETREG1, P4HTM, SOX4, ATP10B, KRT6A, SLPI, MAN2A1, SREBF1, SPATA20, PIK3R1,
EHBP1, PLXNB1, SERPINB9, CAP2, OPHN1, TMEM35A, COL4A5, AAMDC, RPS4Y1, ACTG2, ADIRF, MAGED2, AHNAK2, ST6GALNAC2, ETS2, SELENBP1, MXI1, CCND2, ATP1B1, GAS1, ZNF264, SCGB1A1, LMOD1, COLEC12, STON1,
PCP4, PRAF2, COL21A1, AOPEP, DUSP1, TMED10, IGFBP5, SPAG4, UBA7, CAPN3, PLEKHB1, HLA-E, MN1, MYLK, SULT1A2, H2BC5, CFB, ARL6IP5, DAPK1, FBLN1, ACKR3, ERBB3, S100P, SERPINB4, WIPI1,
MAGED1, FOXO1, H2BC12, H2AC6, VAT1, DBI, CEACAM6, SLC35E3, MVP, GPATCH8, PEG3, MAP1B, MTSS1, WBP1L, ERBB2, BEX1, SNCAIP, ABCA1, NEAT1, FADS1, C14orf132, S100A4, EGFL6, FBN2, EFNA1,
ATP1A2, ADD3, FGFR3, NIPSNAP1, CNN1, MYH11

Down-regulated or lower (129):
ACSL1, ALDH1A3, ASF1B, AZGP1, BAG3, BIRC5, BRCA1, CA2, CCDC86, CCNA2, CCND1, CD36, CDC25A, CDC6, CDK1, CEMIP2, CENPU, CHEK1, CHORDC1, COL10A1, COL4A1, COL4A2, COMP, CXCL1, CXCL8,
CYP1B1, DEK, DKK1, DSCC1, DTL, DUSP4, DUSP6, ECT2, EFHD2, EIF1AX, EIF4EBP1, EIF5A, EXO1, FABP5, FCN1, FEN1, FN1, FOSL1, GAL, GINS2, GTPBP4, HJURP, HMGA1, HMGA2, HOXC6,
HPRT1, HSD17B11, HSP90AA1, HSP90AB1, HSPA8, HSPD1, HSPH1, IER3, IGHM, ITGB5, KRT18, KRT7, MCM10, MCM4, MELK, MICAL2, MICB, MLF1, MOK, MSH2, MTHFD2, MYBL1, MYO1B, NFE2L3, NOLC1,
NOP16, NOP56, NRGN, NT5E, ORC1, PAICS, PBK, PCNA, PHLDA1, PHLDA2, PLAUR, PLK1, PNP, POLE2, PPARG, PRPF4, RAN, RCC1, RFC3, RRM1, RRM2, RRS1, SLC20A1, SLC39A8, SLC43A3,
SLCO4A1, SMURF2, SPIB, SPRY2, SPRY4, STK17A, SYNCRIP, TAF1D, TBL1XR1, TCL1A, TCTN1, TEX30, TFAP2B, TFRC, TGFBR2, THBS1, TLR4, TM4SF1, TMEM204, TMEM70, TMPO, TNFRSF12A, TRIP13, TUBG1, TYMS,
UAP1, UBE2C, UCK2, YKT6
